Silenced gene: SAV1
Species: Homo sapiens
Database: CM4AI KOLF21J CRISPRi Gene Perturbation Atlas, Harmonizome

Up-regulated genes (226):
AAK1, ABCB11, ABCC9, ABRA, ADCY8, ADD2, ADGRF4, ADPRH, ADRB2, AFM, AHCYL1, AIFM3, AIRE, AK5, ALOX15B, APRT, ASB17, ASL, B3GNT8, B4GALNT1, BAHD1, BCO1, BHLHA9, BLOC1S2, BOLA2,
BPIFB1, C14orf180, C1orf185, C20orf144, C7, CACNA1S, CARD18, CARNS1, CCDC170, CCR8, CD34, CDC123, CDC25B, CDCA4, CELA2A, CES4A, CHADL, CHIT1, CHMP7, CIROP, CLDN14, CLIC3, COPS8, COX7A2L, CRYBB3,
CSF2RB, CTAGE1, CTTNBP2, CXCR2, CXorf58, DCTPP1, DENND4C, DMRTB1, DNAJB13, DNAJC22, DNALI1, DNASE1L2, DSPP, EDDM3A, EFHC1, ELF4, ENTHD1, EPX, ETDA, FAM217B, FBLIM1, FDFT1, FGFR1OP2, FXR1, GABRA6,
GAD2, GAPDHS, GATA1, GBP6, GDAP2, GFRAL, GGT6, GLYAT, GMFG, GPR151, GPR62, GPSM3, GREP1, GSKIP, GUCY1A1, GYG1, H1-10, H2BW1, HABP2, HAMP, HAVCR1, HES5, HK2, HMBS, IFNE,
IGFL3, IGLL1, IL20RA, IL22RA1, IL33, IL40, INSRR, ITFG1, ITGBL1, JAK1, KCNJ1, KCNJ8, KIF16B, KLK12, KLK15, KLRK1, L1CAM, LACTBL1, LAMP3, LRRC25, LRRK2, LY6H, MAGIX, MARCHF9, MCCD1,
MCF2L, MEFV, MGAM2, MIA, MLH3, MMP10, MS4A13, MSMO1, MSX2, MYEOV, MYL9, MYOZ2, MYPN, NCBP3, NCMAP, NCOA5, NEUROG3, NIFK, NKX2-4, NPY2R, NRIP1, NTSR1, NUTM2D, OAS2, OR1L6,
OR2A2, OR56A3, OR5A2, OTOP2, P2RX2, PAFAH1B2, PALMD, PCDH20, PCDHA3, PDIA2, PEX11G, PHACTR3, PLA2G5, PLB1, PLVAP, PPBP, PPIC, PPP1R3G, PRG4, PRPH, PRSS37, PTGER4, PTRH1, RABGGTB, RAET1E,
RFPL3, RGCC, RNASE8, RNF113B, RNF183, RPS6, RSPO1, SELP, SFT2D1, SH2D1B, SLC10A2, SLC22A13, SLC22A15, SLC34A1, SLC45A2, SLC48A1, SLC6A16, SLFN12L, SMIM40, SNTB1, SP5, SPATA31G1, SPMAP2L, SPNS1, SRL,
STEAP4, SYNE3, TAGLN2, TAS2R50, TBX20, TDRD6, TDRD9, TECPR2, TENT5C, TMC8, TMEM132E, TMEM40, TMPRSS11A, TPBGL, TRIM55, TSPOAP1, UBE2J1, UBE2Q1, UMODL1, UQCRH, URB2, USO1, USP26, WDR97, ZCCHC4,
ZNF789
